Gene list: BRD-K90397906
Species: Homo sapiens
Database: Harmonizome dataset LINCS L1000 CMAP Chemical Perturbation Consensus Signatures
Set type: small molecule perturbation
Association: gene-small molecule associations by differential expression of gene following small molecule perturbation
Measurement: gene expression by L1000 assay

Increased expression (38):
VDAC1, MAST2, NR2F2, PRL, FBXO11, PKNOX2, WASF3, MSTN, ADRA1D, KBTBD11, RNASE2, CD33, FLRT3, GFRA1, MYH8, CACNA1G, RTN2, NPY6RP, CSHL1, VDAC2, NAALAD2, ANK2, SELENOP, PLIN4, BBS4,
ADH5, RRP12, TARP, SNX11, QRSL1, PTN, CLSTN2, CELF2, LINC00652, TNPO1, CFP, HHLA2, PLEK

Decreased expression (43):
- ENOSF1 (enolase superfamily member 1)
- PTK2 (protein tyrosine kinase 2)
- HPRT1 (hypoxanthine phosphoribosyltransferase 1)
- CAMSAP2 (calmodulin regulated spectrin associated protein family member 2)
- TOPBP1 (DNA topoisomerase II binding protein 1)
- PNLIPRP1 (pancreatic lipase related protein 1)
- CSRP1 (cysteine and glycine rich protein 1)
- SRCAP (Snf2 related CREBBP activator protein)
- PSMF1 (proteasome inhibitor subunit 1)
- PSMD4 (proteasome 26S subunit ubiquitin receptor, non-ATPase 4)
- BMP8A (bone morphogenetic protein 8a)
- IKZF4 (IKAROS family zinc finger 4)
- GARNL3 (GTPase activating Rap/RanGAP domain like 3)
- PFKL (phosphofructokinase, liver type)
- CISD1 (CDGSH iron sulfur domain 1)
- EI24 (EI24 autophagy associated transmembrane protein)
- KRT19 (keratin 19)
- CISH (cytokine inducible SH2 containing protein)
- METRN (meteorin, glial cell differentiation regulator)
- RPS5 (ribosomal protein S5)
- PLA2G1B (phospholipase A2 group IB)
- AOC4P (amine oxidase copper containing 4, pseudogene)
- TRIP11 (thyroid hormone receptor interactor 11)
- ZNF638 (zinc finger protein 638)
- ELF3 (E74 like ETS transcription factor 3)
- YIF1B (Yip1 interacting factor homolog B, membrane trafficking protein)
- EVX1 (even-skipped homeobox 1)
- PDE4C (phosphodiesterase 4C)
- LRRC36 (leucine rich repeat containing 36)
- TMPRSS4 (transmembrane serine protease 4)
- OR1F1 (olfactory receptor family 1 subfamily F member 1)
- MYOC (myocilin)
- CACNA1B (calcium voltage-gated channel subunit alpha1 B)
- VTCN1 (V-set domain containing T cell activation inhibitor 1)
- NKX6-1 (NK6 homeobox 1)
- CD47 (CD47 molecule)
- BBX (BBX high mobility group box domain containing)
- MICAL2 (microtubule associated monooxygenase, calponin and LIM domain containing 2)
- CTRL (chymotrypsin like)
- WWP2 (WW domain containing E3 ubiquitin protein ligase 2)
- S1PR2 (sphingosine-1-phosphate receptor 2)
- INS (insulin)
- LTN1 (listerin E3 ubiquitin protein ligase 1)
